Experiment: BCL6 KD HUMAN GSE45838 CREEDSID GENE 1815 UP
Species: Homo sapiens
Database: ChEA3 benchmark signatures
Content: genes that go up after a single transcription factor is knocked out, knocked down or overexpressed (GEO study)

Genes (210):
GOLGA6L2, DGCR6L, TET2, MNDA, COL6A6, PPP1R3C, CCDC140, CCDC26, MSTN, KRTAP1-1, PLA1A, ASIC2, EVA1C, LGI1, C1QTNF9, PHETA1, C9, KRT6A, ACTR3C, NXPH1, SBSN, DPY19L2P3, ZNF788P, SPANXA2-OT1, BCHE,
LINC00319, SLC7A13, FOXL2, UPP2, SIGLECL1, DCSTAMP, LINC00619, FGF20, TPTE2P2, TMEM88, CASP5, FAM209B, KCNG3, APOBEC1, CAPZA3, CCR6, CNMD, ETV2, TRBV10-2, ANKFN1, CSKMT, C8G, SEMG1, CYP4F30P, TLX3,
SYT16, RIT2, FAS-AS1, NOD2, BTBD18, SOX1-OT, FXYD1, SACK1B, TNNT3, CASC18, MIR10B, SFRP4, SERPINB4, ACE2, CD177, KERA, P3H3, HEATR4, NANOS2, DUOX2, DPY19L2P4, DLX5, CARTPT, LINC00423, RIPPLY3,
COMP, CCN6, MINPP1, NEGR1-IT1, MYH16, TNMD, PIK3C2G, PLCL1, KRTAP1-5, DRC1, KLHL11, KRTAP4-4, PCDH8, PDZK1, POM121L10P, OR2W3, MAGEA11, ADIG, GLRA1, FREM2, TUSC1, SLC6A1, NPTX2, CNFN, IL33,
PSTPIP2, SEPTIN10, OTOR, OR52A1, ZNF280A, ANP32D, BBS5, DCAF12L1, RAPGEF4, CCDC102B, VSTM2A-OT1, FOXB1, LRRC4B, NEUROG1, GZMB, ZIC3, LINC00529, RBPMS2, PCDHB16, ATP8B4, VPS37B, EOLA1-DT, SCART1, POU1F1, SPINK13,
SHISA2, LINC01242, GPRC6A, ZNF804B, PPBP, GREM1, RPTN, SEMA3G, IMPG1, ART4, LINC00968, ZNRF2P1, TIGD6, KRT16, TAFA2, C1QTNF4, TENM2, ADAM6, MIR3976HG, PTX3, SNORD114-3, IL17A, PRKXP1, WNT7A, SYNPR-AS1,
HAVCR1, TRIM6, SLC4A9, FAM95A, ACOT12, CATSPERD, DIPK1C, NEIL2, ZNF713, TGFB1I1, SPRR2G, DYNLRB2, MYL11, TMEM254, TMOD4, LIPG, PODXL, CCDST, SPHK1, DNAJB7, OR5V1, H2AB3, LPAR4, FAR2P1, DPPA3,
LINC00566, SOST, LINC00567, GPX8, ZBBX, CCDC141, TAS2R5, GCG, LINC00635, VGLL2, WFDC13, DPY19L2P2, ADRA1B, CACNA1S, STAR, LINGO1, BOLA1, HCAR1, GRIK4, DNAJC27-AS1, ZRSR2P1, TSIX, SLC30A10, MICAL2, ZGLP1,
COL19A1, WNT7B, SCARNA2, MGAT4C, OR7A5, ZNF205-AS1, LINC00558, LINC00458, IL17F, KIT
